# PROKR2 knockdown 96h A375

Organism: Homo sapiens
Source: Enrichr library L1000 Kinase and GPCR Perturbations
Set type: genes differentially expressed after knockdown, knockout, mutation or overexpression of the named gene
Resource: https://clue.io/

Up-regulated or higher (300):
ARK2N, FBP2, PDYN, UIMC1, PYHIN1, SPTBN4, MDM4, ZNF343, SMG6, WSCD1, PEX12, VPS52, EXOC5, SYN3, COBL, SLC4A5, TTBK2, STEAP1, CHRNB2, RSPH14, PTPRR, ERICH1, KCNH1, PLCB1, BAK1,
LLGL1, LGALS14, C1orf50, FARS2, IL1RAPL2, SUV39H2, RPL23A, STAP1, RFC1, TIAM2, DCAF6, NLGN3, ADAM7, P2RY2, VPS37B, GPR31, GFM1, LILRA5, NDUFS3, GPR52, TRPM4, TPGS2, TSPO2, SQOR, NTN1,
NPPA, LGALS13, ELAC2, ADGRB2, PIGK, OSBP, OSBPL2, NGRN, OR2F1, WIF1, ADAM18, OR7E19P, KIAA1654, OR1F2P, LCT, PSG9, GNPDA1, HDAC11, ZNF16, STIM1, PSG1, VAV3, LPO, SLITRK3, SLC25A28,
FOXC2, KIF5A, TAPT1, TRAF6, KRTAP5-8, LCP2, PJA2, ABCA6, CCDC88C, SOX21, CADM3, XPO7, GPR50, CCDC87, SNX11, PRKG1, ACSL4, NUFIP1, GAL3ST4, FGF5, UBL5, MLLT10, KCTD5, FSCN2, KIF25,
ADPRH, SOX18, ZNF770, IL17A, SP2, POM121L2, ASH1L, DLGAP2, KCNA1, DRD5, ILF3, DBF4B, PIP4K2B, MED18, TTC9, LINC01587, GJA5, SLC9A3, TMEM183A, RRP9, ARNT, PRKD2, SPATA2, WDR74, GPC3,
OR12D3, PCDHA3, HIPK3, RASAL2, ATP6V1A, NLE1, THAP3, FECH, SLC23A2, HOXA3, ATG7, DENND2D, LONRF3, SERPINA5, ZNF654, NCBP1, PRSS53, PAX8, AP1AR, RPL32, KIR2DL1, OR7C1, WDR4, VPS50, EDA,
GPR6, MMP8, CDADC1, EPN1, CT62, PRKAR1B, BMP8B, EXTL1, IGHA1, MAMLD1, GFER, TTC38, FLJ13224, ZBTB6, COL11A2, SERHL2, DCAF11, COL19A1, ODF1, CD28, TSR3, LRP3, RCBTB1, ZNF710, LOC100093698,
ABL2, NPBWR2, CXCR1, SLC2A4, SPPL2B, MTNAP1, MAS1, HRAS, SWAP70, HR44, TUBGCP2, KLF17P1, KCNN1, FKBP6, ADAMTS9, KCNG2, DAPP1, PRX, PRO2012, KIR2DL2, MFN2, GSK3A, GADD45A, ZNF821, ZNF215,
MYO3A, THTPA, LAMA3, APOOL, THRB, KLHL35, DLGAP1, SMAD4, GPD2, TRAP1, SH3BP4, PRDM10, USP29, OLIG2, TACR1, LIM2, CDON, H2AP, KIF18B, TOPORS, RPS2P45, KRT38, MMP27, AQP2, RCHY1,
AANAT, ICAM3, ARFGEF2, XRCC6, LOC100131825, TRMO, KRT19P2, TNP1, KCNB2, ZNF460, CRHR2, H2BC11, FURIN, PPP3R1, SRP19, ADRB2, DIAPH3, HS3ST3B1, CEACAM21, GAS8-AS1, EHD1, ENOX2, PRAMEF11, FAM182B, VAC14,
POU6F1, IFNA14, CHL1, RBM4B, MSI1, RORB, BTN2A3P, VDR, TET3, LY9, CELF2, OAZ2, TBC1D2B, QTMAN, PCDHB11, TSPY1, SNU13, MTA2, ZZEF1, IL22, MTARC2, ZNF778, ACKR5, WSCD2, HMGXB3,
EPB41L4B, HTR3B, LINC00652, PYY2, CHRM2, CORT, MUC6, KISS1, RRAGA, ZNF200, TBCD, MTNR1A, SLC22A17, EPB42, KCND1, ECE1, PRO2964, PMS2P4, MGC2889, SELL, KLKB1, CSNK2A1, NR1D2, ULBP1, DR1

Down-regulated or lower (300):
ZNF41, GALNT1, GSTT1, BET1, SLC18A1, HOXB3, ANXA11, GDNF, CCT5, PPY2P, ZNF174, MYO7A, GAGE1, PGS1, FBXO24, EXOC2, RAP2B, GRTP1, SLC18A3, KANK3, SLC5A5, MPDU1, ITFG2, CLEC2B, GPRC5B,
SUGP2, ASCC1, IL36RN, TMEM238L, BCL9, MAK, FZD9, GPR25, ADAMTS7, SPTBN2, PHTF1, CCL27, BORCS8, PIGQ, CHST8, ZNF571, PIK3C2G, NDUFAF5, C13ORF41, EXOG, RAB17, SACK1E, ARHGEF16, GSTA1, C5orf22,
PBRM1, MGC12488, ELP6, GLRX3, PLEKHA5, LOC100506469, AUP1, VIM, MLL4, KRTAP5-9, SYDE1, KIAA0485, PTGIS, TBL1Y, TRIM38, EPHB4, NHERF2, UPK3A, ICE1, MTIF2, GOLGB1, NRG1, SDC1, SCLY, MSH3,
PPT2, LOC100507397, RAD17, RFC4, HSD17B11, LSAMP, SCNN1G, NAA40, LAP3, LRCH3, FKBP14, CRACDL, ASPHD1, ARSD, B3GNT4, SLC38A1, SULT4A1, CDC42BPB, KCNC2, PHC3, SEMA4C, MMP24, SOX15, RASGRP2, GEMIN6,
LRP2, FEN1, THOC5, SSH3, ZSWIM8, BABAM1, MYNN, KDM8, ERMP1, CEMP1, NR2C1, DLX6, FAM3A, C8orf44, LDLR, DNA2, CLPS, LYRM2, AMOT, PLK4, COPS8, SYNE2, DPY19L1P1, ITSN2, HMGCS1,
ABCB6, APBB1, CNNM1, PPM1B, ZSCAN12, KRIT1, MRPS18C, TLR3, CDH16, CREB5, CST2, WWOX, B9D1, GNL3LP1, L2HGDH, PPP1R17, NPR1, GPR35, PI4KB, SEPTIN9, NUDT13, PAX3, SSB, ASH2L, SPAG8,
BRS3, VN1R1, TRBV10-2, CRYBG2, SPHK2, SLC25A16, CHRNA4, RHOV, PRR34, CYTH4, DONSON, BTN3A3, RAB27B, TMEM186, GLDC, SLC16A1, HACD3, ZNF764, HNF1A, YBX3, PAGE4, DNAJC8, PVT1, DCAF8, SPCS1,
TNXB, NR2F6, ECT2, RHOB, SMIM8, PDHX, CEP112, TUBG2, MTHFR, HERC6, ATP6V1F, ZNF221, TGDS, STARD8, RAD50, LRRC47, CCNT2, CCDC82, WDR70, NECTIN1, RFTN1, ZIC4, USP16, GPN3, NSL1,
HSD17B7, LRRC41, KRT8P12, SLC2A11, MAPK1IP1L, PCGF1, SUPT7L, OARD1, KIF1B, OAS3, LPCAT3, LPAR2, SNAPC4, ZFTA, SDHAP1, ITSN1, STX7, SPON2, MT4, SLC9A7, IDE, SRD5A1, PALB2, TMEM127, CCS,
TBC1D29P, CCDC33, OBSL1, PLIN2, TBC1D10B, HLA-DPA1, MCOLN3, RAD54L2, CRYGC, NDUFA9, AP1S1, SNTB2, SGTA, ASMTL-AS1, YTHDC2, LYRM9, PPP2R5A, AZGP1P1, ADPGK, CADM4, EVX1, CDC27, MLH1, KRT37, CHST10,
C6orf47, CC2D1A, SMO, STK16, OCEL1, WBP11, VPS37C, HEATR3, CHRNA10, MKRN3, FAM110D, ASAH1, EEF1B2, MACO1, TUBGCP5, ZNF254, ZNF197, EPB41, NHLRC2, RNF31, MTMR12, HLA-DRB6, GLCE, C5orf15, NFATC2IP,
EFS, NIPSNAP1, SHB, EXT1, MUC5B, ZNF224, EPS15, KIAA1661, PHTF2, SMNDC1, KCNK7, NCAPH, MAU2, AHI1, SMC1A, NEBL, DENND4C, CDK5R2, ATF7IP, ZDHHC17, ESPL1, NEU2, COPS7B, CEP192, PSMC2
